Gene list: SERPING1
Species: Homo sapiens
Database: Harmonizome dataset CM4AI KOLF21J CRISPRi Gene Perturbation Atlas
Description: serpin peptidase inhibitor, clade G (C1 inhibitor), member 1. This gene encodes a highly glycosylated plasma protein involved in the regulation of the complement cascade. Its protein inhibits activated C1r and C1s of the first complement component and thus regulates complement activation. Deficiency of this protein is associated with hereditary angioneurotic oedema (HANE). Alternative splicing results in multiple transcript variants encoding the same isoform. [provided by RefSeq, Jul 2008] (NCBI Entrez Gene Database, 710)
Set type: gene perturbation
Association: gene-gene perturbation associations by differential expression of gene A following perturbation of gene B
Measurement: gene expression by RNA-seq

Increased expression (247):
LIPH UCP3 ARHGAP36 C6orf58 MSC ASB12 NFAM1 OLFM4 TUBB8 RSPO3 CCNB3 RIMBP2 DEGS2 DUXB SERPINA12 PLIN1 SPINK6 CYP2E1 NANOS2 DNASE1L3 SLC35G5 DGAT2L6 TRIM77 FAM221B CXCL2
RPEL1 GYS2 STEAP4 KIAA1755 SLC10A6 FGF6 TPH1 RHOJ GPD1 SP6 TMC2 SLC37A2 TDRD6 CRX RLN1 TTLL8 MAGED4 FOXJ1 HIPK4 RFX6 BFSP2 STOML3 RXFP2 CIMIP2C CAPN9
SPI1 POM121L2 PDF SLC2A5 CYP2C9 ASB4 LOC122455340 LY6K HBG2 ST6GALNAC1 PTH1R C1orf232 PRRT1B H2BC26 GSG1L2 CFAP107 TMEM270 NFILZ SLC49A3 CCDC187 REP15 GATA2 SYT15 SOX21 PLCXD3
ARHGDIG SYCP2 P2RY2 SIX6 HLX HRH4 INHBB PTPRH DMP1 ZSWIM2 RGS21 C6orf118 NHSL2 KLRF1 SLC9A2 NHLRC4 ZNF575 OR8D4 C3orf80 SLC6A2 NOX1 CALHM1 KCNF1 HKDC1 TAF7L
HUS1B APELA TMBIM4 PCDHGA3 CDHR5 PTPN20 CRTAC1 TCEA3 ZNF541 EFCAB3 SYNE3 ADGRA1 KLHL6 CXCR4 CXCR6 APBB1IP CCL15 ZNF141 SAMD7 GLOD5 HMGB4 ARL13A AMN SCNN1B DAW1
PRTN3 PRPH ZNF843 MYLK2 IL19 NKX6-2 P2RX2 SFRP4 FBXO47 EFCC1 FBXL22 GSC2 SYNGR4 LAMB3 MAP1A ZBED6 NLRP14 TRPM1 CLCA2 ERMN CPZ FITM1 DAND5 PHACTR3 PTGDS
IFNK GALNTL5 ESPNL CLNK POTEE GLYATL3 PADI6 MRLN TGM6 KCNA7 ALAS2 ITGAM GPR17 FCGBP ABLIM3 SIX1 TBX20 DRC3 MEIOB ERCC8 PPP2R2C TTC17 FRMD4A SUGP1 GAN
FKBP2 APP IFT25 PIEZO2 CDK2AP2 GRIN3B SEC23B TOR3A SEMA6D NACA SLC6A8 TMEM120A H2AC4 SERF2 MGAT5B TLE6 TMEM151B NUDT16L1 FLAD1 IRF4 ATRAID NUMB TROAP GRPEL1 PPP1R21
HYDIN TRAM2 SERF1A RSPH6A RPA3 POC1A C1QTNF12 NOXRED1 DRC8 ELP2 THRA GEN1 SLC4A7 LIPT1 ZNHIT6 DHX35 RBFOX2 EXOC3L2 CCDC85A COG5 CIC KANK4 PHC1 RBM7 RTN4
CYP4V2 ITGB1BP2 MAPK6 TFDP1 OLFM1 RPN2 MAK16 AOPEP GPR143 KCNQ5 MYH10 C5orf58 WDR19 TSLIG3B ZNF85 PFKL ZNF93 PTPRF PCLAF FBXL5 SLC12A6 ATP11B

Decreased expression (112):
- PTCH2 (patched 2)
- MT1X (metallothionein 1X)
- FLNB (filamin B)
- TSGA10IP (testis specific 10 interacting protein)
- MT1G (metallothionein 1G)
- DUS3L (dihydrouridine synthase 3 like)
- CCDC7 (coiled-coil domain containing 7)
- ZBTB32 (zinc finger and BTB domain containing 32)
- PKD1L3 (polycystin 1 like 3, transient receptor potential channel interacting)
- TCN2 (transcobalamin 2)
- CEP57 (centrosomal protein 57)
- CIDEB (cell death inducing DFFA like effector b)
- SYNPO2L (synaptopodin 2 like)
- UCP1 (uncoupling protein 1)
- CYS1 (cystin 1)
- CFAP97D2 (CFAP97 domain containing 2)
- FYB2 (FYN binding protein 2)
- GPRC5A (G protein-coupled receptor class C group 5 member A)
- NT5E (5'-nucleotidase ecto)
- B3GNT9 (UDP-GlcNAc:betaGal beta-1,3-N-acetylglucosaminyltransferase 9)
- GSTT2 (glutathione S-transferase theta 2 (gene/pseudogene))
- GREP1 (glycine rich extracellular protein 1)
- RGPD1 (RANBP2 like and GRIP domain containing 1)
- TGFB3 (transforming growth factor beta 3)
- KCNMB1 (potassium calcium-activated channel subfamily M regulatory beta subunit 1)
- TNMD (tenomodulin)
- LOC124906010 (uncharacterized LOC124906010)
- MAPK11 (mitogen-activated protein kinase 11)
- NXPH4 (neurexophilin 4)
- UPB1 (beta-ureidopropionase 1)
- RAG1 (recombination activating 1)
- HTR1B (5-hydroxytryptamine receptor 1B)
- PENK (proenkephalin)
- ZNF527 (zinc finger protein 527)
- NAT1 (N-acetyltransferase 1)
- DOK7 (docking protein 7)
- FKBP1C (FKBP prolyl isomerase family member 1C)
- ISM2 (isthmin 2)
- TAF9B (TATA-box binding protein associated factor 9b)
- KLRK1 (killer cell lectin like receptor K1)
- CBLIF (cobalamin binding intrinsic factor)
- SLC6A1 (solute carrier family 6 member 1)
- EFCAB9 (EF-hand calcium binding domain 9)
- CDH18 (cadherin 18)
- INHBC (inhibin subunit beta C)
- XK (X-linked Kx blood group antigen, Kell and VPS13A binding protein)
- INHBE (inhibin subunit beta E)
- ZNF25 (zinc finger protein 25)
- SRSF7 (serine and arginine rich splicing factor 7)
- PROK2 (prokineticin 2)
- LINC02610 (long independently transcribed non-coding RNA 2610)
- ACD (ACD shelterin complex subunit and telomerase recruitment factor)
- CNOT11 (CCR4-NOT transcription complex subunit 11)
- CFL1 (cofilin 1)
- ZNF470 (zinc finger protein 470)
- ANKFN1 (ankyrin repeat and fibronectin type III domain containing 1)
- ELP3 (elongator acetyltransferase complex subunit 3)
- EIF2D (eukaryotic translation initiation factor 2D)
- CCDC191 (coiled-coil domain containing 191)
- POLD1 (DNA polymerase delta 1, catalytic subunit)
- NES (nestin)
- ANAPC2 (anaphase promoting complex subunit 2)
- F13A1 (coagulation factor XIII A chain)
- CSF1 (colony stimulating factor 1)
- CRLF2 (cytokine receptor like factor 2)
- PANK4 (pantothenate kinase 4 (inactive))
- ACAD9 (acyl-CoA dehydrogenase family member 9)
- MLIP (muscular LMNA interacting protein)
- PPFIA3 (PPFI scaffold protein A3)
- LRP2BP (LRP2 binding protein)
- CLU (clusterin)
- TTK (TTK protein kinase)
- RIPK4 (receptor interacting serine/threonine kinase 4)
- EBF1 (EBF transcription factor 1)
- C11orf24 (chromosome 11 open reading frame 24)
- PAQR5 (progestin and adipoQ receptor family member 5)
- ASXL3 (ASXL transcriptional regulator 3)
- JOSD2 (Josephin domain containing 2)
- BUD23 (BUD23 rRNA methyltransferase and ribosome maturation factor)
- ZNF213 (zinc finger protein 213)
- ATG16L2 (autophagy related 16 like 2)
- POFUT3 (protein O-fucosyltransferase 3)
- VDAC2 (voltage dependent anion channel 2)
- MTOR (mechanistic target of rapamycin kinase)
- GJC3 (gap junction protein gamma 3)
- SLC7A7 (solute carrier family 7 member 7)
- SP140 (SP140 nuclear body protein)
- EFCAB5 (EF-hand calcium binding domain 5)
- WEE1 (WEE1 G2 checkpoint kinase)
- ZNF530 (zinc finger protein 530)
- NCK2 (NCK adaptor protein 2)
- ATOX1 (antioxidant 1 copper chaperone)
- IGDCC4 (immunoglobulin superfamily DCC subclass member 4)
- BET1 (Bet1 golgi vesicular membrane trafficking protein)
- H4C1 (H4 clustered histone 1)
- GARIN2 (golgi associated RAB2 interactor family member 2)
- TCEAL3 (transcription elongation factor A like 3)
- P3H3 (prolyl 3-hydroxylase 3)
- NCAPG (non-SMC condensin I complex subunit G)
- PRIM2 (DNA primase subunit 2)
- PRRG3 (proline rich and Gla domain 3)
- SAC3D1 (SAC3 domain containing 1)
- ISM1 (isthmin 1)
- MAOB (monoamine oxidase B)
- TNFSF9 (TNF superfamily member 9)
- ASPH (aspartate beta-hydroxylase)
- GCAT (glycine C-acetyltransferase)
- SEMA6A (semaphorin 6A)
- SLC71A2 (solute carrier family 71 member 2)
- EIF5A (eukaryotic translation initiation factor 5A)
- SEMA3C (semaphorin 3C)
- NEDD1 (NEDD1 gamma-tubulin ring complex targeting factor)
